MGS1179 Murine age10d heart miR 1 2 KO v WT GSE7333
Mus musculus, Enrichr library SysMyo Muscle Gene Sets

Study: GSE7333
Set type: genes differentially expressed in disease samples or models against controls
Resource: http://sys-myo.rhcloud.com/

Up-regulated or higher (61):
Idh3b, Cstb, Sparcl1, Gpd2, Hopx, Cox8a, Khdrbs3, Tspyl4, Acta2, Sdsl, Trp53inp2, Pirt, Vamp8, Blvrb, Sema3g, Hey2, Cubn, Ky, Adig, Slc25a39, Mtch1, Tap2, Abhd3, Praf2, Pfkl,
Cd59a, Wipf2, Nrbp2, Mov10l1, Inafm2, Pitpnm1, Grhpr, Nmrk2, Slc25a23, Agpat2, Aldh1b1, Hcfc1r1, Irx5, Ttk, Myh7, Ccdc107, Tomm40l, Trappc3, Cox6a1, Cadm4, Efnb3, Eif4h, Nqo1, Irx4, Rbbp9,
Ftcd, Gde1, Bscl2, Prps2, Phactr2, Mpnd, Plin4, Pyurf, Tmem35a, Mt1, Tgm2
